Organism: Homo sapiens
Source: Enrichr library Diabetes Perturbations GEO 2022
Set type: genes differentially expressed in disease samples or models against controls
Resource: https://appyters.maayanlab.cloud/#/Gene_Expression_T2D_Signatures

Up-regulated or higher (99):
- ACOT12 (acyl-CoA thioesterase 12)
- ACTN2 (actinin alpha 2)
- ADM (adrenomedullin)
- ALK (ALK receptor tyrosine kinase)
- ATP4A (ATPase H+/K+ transporting subunit alpha)
- BPIFC (BPI fold containing family C)
- CAPN8 (calpain 8)
- CD44 (CD44 molecule (IN blood group))
- CEACAM7 (CEA cell adhesion molecule 7)
- CHAC1 (ChaC glutathione specific gamma-glutamylcyclotransferase 1)
- CHI3L1 (chitinase 3 like 1)
- CTAGE6 (CTAGE family member 6)
- CTAGE8 (CTAGE family member 8)
- CYP1A1 (cytochrome P450 family 1 subfamily A member 1)
- CYP2C18 (cytochrome P450 family 2 subfamily C member 18)
- CYP3A7-CYP3A51P (CYP3A7-CYP3A51P readthrough)
- ECEL1 (endothelin converting enzyme like 1)
- EIF3CL (eukaryotic translation initiation factor 3 subunit C like)
- ELMOD1 (ELMO domain containing 1)
- ENO2 (enolase 2)
- FER1L6 (fer-1 like family member 6)
- G0S2 (G0/G1 switch 2)
- GAGE12F (G antigen 12F)
- GAGE12G (G antigen 12G)
- GJA9 (gap junction protein alpha 9)
- GPC5 (glypican 5)
- GPR149 (G protein-coupled receptor 149)
- GREM2 (gremlin 2, DAN family BMP antagonist)
- GSTM1 (glutathione S-transferase mu 1)
- HAP1 (huntingtin associated protein 1)
- HILPDA (hypoxia inducible lipid droplet associated)
- HMGB4 (high mobility group box 4)
- IGFN1 (immunoglobulin like and fibronectin type III domain containing 1)
- IL11 (interleukin 11)
- KCNA6 (potassium voltage-gated channel subfamily A member 6)
- KCNQ3 (potassium voltage-gated channel subfamily Q member 3)
- KLK14 (kallikrein related peptidase 14)
- KRT16 (keratin 16)
- LIF (LIF interleukin 6 family cytokine)
- MC5R (melanocortin 5 receptor)
- MCHR1 (melanin concentrating hormone receptor 1)
- MMP1 (matrix metallopeptidase 1)
- MMP10 (matrix metallopeptidase 10)
- MRAP (melanocortin 2 receptor accessory protein)
- MUC5AC (mucin 5AC, oligomeric mucus/gel-forming)
- MUC5B (mucin 5B, oligomeric mucus/gel-forming)
- NANOGP8 (Nanog homeobox retrogene P8)
- NDRG1 (N-myc downstream regulated 1)
- NKAIN1 (sodium/potassium transporting ATPase interacting 1)
- NPC1L1 (NPC1 like intracellular cholesterol transporter 1)
- NPIPA2 (nuclear pore complex interacting protein family member A2)
- NPPB (natriuretic peptide B)
- NR0B1 (nuclear receptor subfamily 0 group B member 1)
- NRSN1 (neurensin 1)
- OR13J1 (olfactory receptor family 13 subfamily J member 1)
- OR2A7 (olfactory receptor family 2 subfamily A member 7)
- OR4F3 (olfactory receptor family 4 subfamily F member 3)
- OR56B4 (olfactory receptor family 56 subfamily B member 4)
- PBOV1 (prostate and breast cancer overexpressed 1)
- PFKFB3 (6-phosphofructo-2-kinase/fructose-2,6-biphosphatase 3)
- PIRT (phosphoinositide interacting regulator of transient receptor potential channels)
- PLGLB2 (plasminogen like B2)
- PLLP (plasmolipin)
- PPFIA4 (PPFI scaffold protein A4)
- PPIAL4E (peptidylprolyl isomerase A like 4E)
- PPY (pancreatic polypeptide)
- PRSS48 (serine protease 48)
- PSG7 (pregnancy specific beta-1-glycoprotein 7)
- PTPRT (protein tyrosine phosphatase receptor type T)
- RET (ret proto-oncogene)
- RFX8 (regulatory factor X8)
- RGPD5 (RANBP2 like and GRIP domain containing 5)
- RNF113B (ring finger protein 113B)
- ROS1 (ROS proto-oncogene 1, receptor tyrosine kinase)
- RTL1 (retrotransposon Gag like 1)
- SAPCD1 (suppressor APC domain containing 1)
- SCD (stearoyl-CoA desaturase)
- SLC6A19 (solute carrier family 6 member 19)
- SLC6A6 (solute carrier family 6 member 6)
- SLC6A8 (solute carrier family 6 member 8)
- SMCO2 (single-pass membrane protein with coiled-coil domains 2)
- SOX21 (SRY-box transcription factor 21)
- SPATA12 (spermatogenesis associated 12)
- SYNJ2BP-COX16 (SYNJ2BP-COX16 readthrough)
- TAC1 (tachykinin precursor 1)
- TBC1D3C (TBC1 domain family member 3C)
- TEX26 (testis expressed 26)
- TFF1 (trefoil factor 1)
- TFF2 (trefoil factor 2)
- TRIM10 (tripartite motif containing 10)
- TRIM54 (tripartite motif containing 54)
- TVP23C-CDRT4 (TVP23C-CDRT4 readthrough)
- UCN (urocortin)
- UGT1A9 (UDP glucuronosyltransferase family 1 member A9)
- USP17L11 (ubiquitin specific peptidase 17 like family member 11)
- WNT9B (Wnt family member 9B)
- ZACN (zinc activated ion channel)
- ZFP57 (ZFP57 zinc finger protein)
- ZNF442 (zinc finger protein 442)

Down-regulated or lower (194):
CLDN8, JCHAIN, NEDD8-MDP1, ZIC5, TNFRSF8, MYLK2, OR51E1, SELPLG, ZNF804B, SLPI, FGL1, TP63, EBI3, MFRP, LTF, TM4SF18, TP53TG3D, DKK4, GLYATL2, TREM2, CYP24A1, FGR, DIO3, FOXI1, AFM,
SKOR2, VSIG4, REG3A, PTPRQ, UBE2C, FEZF2, AURKB, RXFP1, OLFM4, C6, ALOX5AP, HLA-DRB4, BBOX1, RRP9, CTAG2, SUSD2, HOXA4, REG3G, TMPRSS11E, FOXB2, ALPL, CCR1, REM1, NT5C1A, VIT,
FATE1, ALB, SYT6, RNF186, SPATC1, CCR2, EYA2, NPY1R, SULT1A4, SAA2, ZFY, CRYAB, SERPINI2, AQP9, CD244, MYOZ2, RRP1B, FCN3, ADGRG7, GLI1, MTTP, DOK2, SCARA5, CLCA2, PEBP4,
GSTA1, KRT5, NPFF, HABP2, MOXD1, ACKR1, ADORA3, GIMAP7, MMP19, CPB2, CXCL11, ITGB2, FITM1, GYS2, CSTA, ALDH3B2, SCGB1A1, BNC1, BUB1B-PAK6, CYP4B1, BHLHE22, PADI3, SPARCL1, SCGB3A1, TMIGD3,
RNASE6, C4B_2, ADH1B, LY6D, LPA, C4BPA, OTC, SCEL, OPRL1, ANKRD30BL, CLEC3B, CELA1, HBA1, HPD, RGS18, SERPINA7, C1QB, OR2I1, LPAR5, YBX2, CCL14, COX4I2, XPNPEP2, TMEM225, ATP6V0A4,
ARMC12, RRP15, GSTA2, MUSTN1, RRP36, CX3CR1, ORM2, SLC1A3, GPC3, SLC17A8, KRT6B, ZFHX3, OR8D4, AMY1A, KRT40, AQP5, COL11A1, ERP27, LY86, LGALS2, LAMP5, CCL11, UBD, STUM, HOXA2,
TFEC, APLNR, FABP4, KRT4, CD33, SP8, FHL5, GRPR, GNMT, FMO2, PSCA, HOXC12, SPINK5, SGCG, NPY5R, HOXA1, IGFBP6, VGLL1, GPIHBP1, RAMP3, PTH1R, DEFA1, NEU4, SFTPA2, CD200R1,
GIMAP4, TNFSF12-TNFSF13, RAMP2, TRIM74, ORM1, C1QC, NOTUM, AMHR2, GJA5, NPB, FAM162B, LMOD1, S100A8, OLFML3, FCGR3A, TMEM71, C3AR1, MNDA, SAA1

Gene set: GSE134068 HighQual-vs-MedQual Hs Islet
Study: GSE134068
